Organism: Homo sapiens
Source: Enrichr library LINCS L1000 Chem Pert
Set type: genes differentially expressed after treatment with a drug or compound
Resource: https://clue.io/

Up-regulated or higher (51):
ZNF586, NAXD, ELP4, CIB2, CCDC144A, APIP, ADSL, ELK1, ARL4C, GSTM1, CA5BP1, AKR1C3, HSPH1, DNAH3, ALDH18A1, ASS1, CCNA1, CACNA1D, CDKN2A, GADD45A, DR1, PTK2B, C6orf62, CALCRL, DST,
DOCK2, GRK6, FLII, APOC4, CLASP2, AQP4, APOE, HOMER3, MCOLN1, GTF2H3, ALAS1, C9orf40, APOOL, BAX, ACTN2, CPNE6, GRN, FRS2, TEDC2, HECA, PLXND1, IGHM, PLS1, ZNF862, ZNF91,
DHRS12

Down-regulated or lower (31):
- ALPK1 (alpha kinase 1)
- API5 (apoptosis inhibitor 5)
- ARHGAP28 (Rho GTPase activating protein 28)
- BBS4 (Bardet-Biedl syndrome 4)
- CAPZA2 (capping actin protein of muscle Z-line subunit alpha 2)
- CASP1 (caspase 1)
- CCHCR1 (coiled-coil alpha-helical rod protein 1)
- CLN3 (CLN3 lysosomal/endosomal transmembrane protein, battenin)
- DTNA (dystrobrevin alpha)
- EYA2 (EYA transcriptional coactivator and phosphatase 2)
- HAVCR1 (hepatitis A virus cellular receptor 1)
- HUS1 (HUS1 checkpoint clamp component)
- NMT1 (N-myristoyltransferase 1)
- PDE4DIP (phosphodiesterase 4D interacting protein)
- POLR1HASP (POLR1H antisense, pseudogene)
- PUS7L (pseudouridine synthase 7 like)
- TBC1D9 (TBC1 domain family member 9)
- ZNF783 (zinc finger protein 783)
- ZNF79 (zinc finger protein 79)
- ZNF839 (zinc finger protein 839)
- ZNF84 (zinc finger protein 84)
- ZNF93 (zinc finger protein 93)
- ZNHIT2 (zinc finger HIT-type containing 2)
- ZNHIT6 (zinc finger HIT-type containing 6)
- ZNRF4 (zinc and ring finger 4)
- ZP2 (zona pellucida glycoprotein 2)
- ZRSR2 (zinc finger CCCH-type, RNA binding motif and serine/arginine rich 2)
- ZSCAN12 (zinc finger and SCAN domain containing 12)
- ZSCAN16 (zinc finger and SCAN domain containing 16)
- ZYX (zyxin)
- ZZEF1 (zinc finger ZZ-type and EF-hand domain containing 1)

Gene set: CPC015 MCF7 6H-trichostatin a-10.0
